Set: AB-71-VZ28_1uM
Species: Homo sapiens
Database: Harmonizome dataset NIBR DRUG-seq U2OS MoA Box Gene Expression Profiles
Description: Dose=1uM, Albuterol, beta2-Adrenoceptor Agonists targeting ADRB2 (Novartis, 2083)
Link: https://pubchem.ncbi.nlm.nih.gov/compound/2083
Set type: drug perturbation
Association: gene-drug perturbation associations by differential expression of gene following drug perturbation
Measurement: gene expression by RNA-seq

Increased expression (7):
PPDPF, GAPDH, RHOG, RPL31, C11orf24, RBBP8NL, PSMB5

Decreased expression (2):
RPS12 RPL32
